Nitrobenzene-225 mg/kg in CMC-Rat-Kidney-1d
Rattus norvegicus, Enrichr library DrugMatrix

Set type: genes differentially expressed in rat or human cells and tissues after a compound
Resource: https://ntp.niehs.nih.gov/drugmatrix/

Up-regulated or higher (262):
Sostdc1, Cyp2e1, Sypl1, Kmt5a, Tbce, Prdx1, Rnf10, Sert1, Degs1, Stmp1, Sec31a, Zbtb7a, Hipk1, Ubl3, Tmem205, Shank3, Pgrmc1, Kiaa1191, Acadm, Ubr4, Slc48a1, Gsta2, Zfp36l1, Tacr1, Mrps5,
G6pc1, Cyp4a8, Nqo1, Cisd3, Myh9, Uqcrc2, Slc17a5, Jup, Plec, Tjp1, Hspa8, Nfib, Nptxr, Rere, Nipsnap1, Tmt1a, Mapt, B3GNT1, Vdac2, Cggbp1, Snx33, Jade1, Dcxr, Rhoa, Maf,
LOC100125365, Cxxc5, Clp1, Eps8l2, Eps8, Pdk2, Nr2f2, Scoc, Adtrp, Septin4, Pbld1, Gclm, Selenbp1, Rps15, Vegfa, Canx, Mcrip2, Abcc4, Gnmt, Nedd4l, Ninj1, Rbm39, Rarres2, Pnpla2, Mgll,
Fxr2, Cyb5a, Pcbp1, Adh1c, Tardbp, Acaa1b, Sptbn1, Kmo, Gstp1, Ttyh3, Tpt1, Gstt1, Ppp1r1b, Ldha, Atp5po, Prkci, Ahdc1, Pyroxd2, Cs, Sf3b2, Srxn1, Spred2, Anpep, Epcam, Ugp2,
Ctsh, Tns1, Efr3a, Cubn, Igfbp3, UGT1A6, Hcfc1r1, Acox1, Plcg1, Akr7a3, Hnrnpm, Gars1, Palm2akap2, Gpx2, Slc6a13, Rpl10a, Agxt2, Slc13a2, Tsku, Hand1, Col4a5, Pttg1ip, Mif, Kdelr1, Ndufb11,
Agrn, RGD1561181, Ephx2, Cldn7, Marchf6, Psmd11, Rnf19a, Taldo1, Uso1, Dhrs11, Araf, Ugt2b7, Acadvl, Gprc5c, Il33, Txn1, Ptgr1, Nr1h3, Irf2bpl, Dhtkd1, G3bp2, Gclc, Clk4, Ppp1r1a, Id1,
Pck1, Dsp, Dock8, Tmem50b, Hk1, Rab5if, Hmox1, Slc38a3, Idh3g, Ndrg1, Rab11b, Kgd4, Map3k12, Clcnka, Ctbp1, Pnrc1, Aldh3a2, Fth1, Acy1, Ermp1, Slc22a5, Tmem176a, Hipk2, Spon1, Rps20,
Cbx6, Mgst1, Osbp, Plpp2, Rad23b, Tubb4b, Coa5, Rmnd5a, Cbs, Ccni, Slc40a1, LOC120102456, Col4a1, Ugdh, Nr0b2, Tln1, Adi1, Cryab, Srsf5, Gsr, Osgin1, Grn, Niban2, Ncln, Copa,
Rps11, Gstt3, Lsm14a, C1qbp, Gstm1, Gsta3, Wwc2, Zc3h7b, Nherf1, Larp4b, Anp32a, Inmt, Me1, Folr1, Golga4, Rpl6, Kcna2, Ep300, Abcc2, Slc22a12, Atp5mc3, Hmgn1, Perp, RGD1564906, Glyatl2, Rap1gap,
Ddit4l, Pum2, Lamtor1, Ctdsp1, Pan3, Akr1b15, Kcnt1, Snx3, Lrp1, Ephx1, Slc22a18, Ndufb8, Stt3b, Mbd3, Ppp1cb, Fbxw11, Rps3a, Cnpy3, Cox19, Hspa5, Ergic1, Etnk1, Cpt1a, Id3, Popdc2,
Tmpo, Btbd2, Cnot8, Retsat, Fat1, Rnf5, Wbp2, C17h6orf62-ps1, Glmp, Nudt4, Slc6a18

Down-regulated or lower (338):
Amfr, Net1, Cxcl16, Tceal8, Sfrp2, Ldhd, Psmc4, Nedd8, Cmbl, Sdhb, Cisd1, Eef2, Churc1, Rab11fip3, Proc, Fahd2a, Nsa2, Pcolce, Zc3h15-ps3, Mrpl28, Clta, Psma4, Raly, Cotl1, Rps19,
Hdip1, Pebp1, Wdr1, Psph, Igfbp5, Eif5, Tnfsf12, Hspbap1, Gbe1, Etfb, Dusp7, Alad, Klk1b3, Psmb3, Lrpap1, Prdx2, Kifc1, Hnmt, Srgn, Iah1, RT1-Da, Prelid1, Rpl12, Cndp1, Fahd1,
Serp1, Adipor2, Selenoh, Pdcd6ip, Ran, Sdf4, Uap1l1, Hexa, Tmem248, Defb1, Lypla1, Crtap, Haao, Slc25a10, Park7, Slc3a2, Gucy1b2, Fam98a, Use1, Snrnp27, Trir, Cd74, Ppp1cc, Cryz, Tmem256,
Washc3, Tomm20, Upb1, Pgk1, Sae1, Prlr, Micos10, Aadat, Tbca, Stmn1, Ndufa10l1, Tst, Rbp1, Tm9sf2, Ndufb7, Wls, Acsm2, Lyz2, Mrfap1, Nrep, Spp2, Rps6, LOC103690178, Med1, Grpel1,
Hao2, Comt, Tpm2, Bola1, Ndufa5, Bex3, Rpl32, Ppp1r18, Anapc11, Sesn1, Zfp638, Crym, Psmc1, Ndufb5, Tagln, Mmp14, Ncbp1, Tmem50a, Hsd11b2, Rpl39, Sephs1, Apcs, Ranbp1, Psmd6, Psat1,
Pth2r, Ppp2cb, Umod, Tceal9, Atp1b1, Atp6v1f, Selenop, Spp1, Sdhd, Ybx1, Cnn3, Cwc27, Flna, Nlgn2, Odc1, Suclg1, Trappc6a, Rnf130, Cox5a, Igsf11, Fyttd1, Nme2, Acad8, Rab17, Nfe2l2,
Plekhb2, Lamp1, Htra1, Fxyd2, Atp5f1a, Kmt5c, Rida, Psma2, Fbxo9, Ca2, Pitpnb, Pgam1, Psmd2, Fmo1, Snw1, Calm3, Grhpr, Nit2, Pkig, Bend5, Cela1, Msrb1, Pts, Adora3, Cyb5b,
Nit1, Calb1, Anxa1, Hdac6, Krt7, Akr1b1, Dao, Vamp2, Uqcrh, Etf1, Cltrn, Rin2, Gng13, Gdi2, S100a4, Dio1, Slc25a4, Rpsa, Slc7a12, Tpm4, Hnrnpk, Aifm1, Bckdk, Tagln2, Slco1a1,
Adamts1, Mrps23, Eef1g, Gamt, Eif4g2, Sarnp, Aqp7, Galnt11, Nudt16l1, Atp5f1c, Gpx3, RGD1565889, Gatm, Dus1l, Fmo3, Rps8, Bsg, Samm50, Prph, Zfp354a, Dync1li2, Snrpb, Phb2, Mcee, Rab29,
Uba2, Gpr21, Tmem183a, Acaa2, Mgmt, Thnsl2, Ndufv2, Slc3a1, Mpc1, Atp5mc1, Glul, Ibsp, Rab3ip, Pacc1, Chpt1, Rtl8a, Aldh6a1, Pdzk1ip1, Chchd3, Itpa, Dusp2, Nomo1, Espn, Mrpl27, Atp6ap2,
Atp6v1a, Ankrd13c, Pklr, Slc25a30, Tmem150a, Smad5, Faap24, Eif3h, Eef1b2, Acta2, Rab11a, Mdh2, Psmb4, Babam1, Pdcd2, Npc2, Auh, Id4, Lactb2, Sdcbp, Plau, Atp5mf, Mrpl11, Khk, Rtcb,
Tmem14c, Gpm6a, Sumo3, PTHR1, Bkgd, Fbp1, Slc22a1, Snx5, Pdia3, Zdhhc16, Rnaset2, Commd8, Hspe1, Rpl23, LOC302085, Chd1l, Hspa4, Swi5, Hmgb1, Tmem223, Cib1, Tgoln2, Alas2, Pmpca, Aif1,
Bckdhb, Psmc2, Dnpep, LOC690109, Dusp3, HIST1H4B, Smad4, Kat5, Sult1c2a, Sparc, Arl6, Exosc4, Tbc1d10a, Dpp7, Nme3, Akr1a1, Acss2, Tff3, Ndfip1, Ggh, Mrps25, Tgm2, Mgat4b, Armc10, Slc22a2,
Atp6v0b, Cycs, Fkbp1a, Rps5, Slc25a3, Sephs2, Ndufs2, Sod1, H1f0, Ehd1, Dstn, Itm2c, Slc37a4
